Perturbed factor: Dmrt1 (DataSet_11_030)
Species: Mus musculus
Database: KnockTF
Method: differential expression after knockdown or knockout of a transcription factor or cofactor; direction is not given

Most changed genes, in the source's order (200):
4933438K21Rik, Dppa3, Dppa2, Sox2, Cdx2, Lin28a, Ttr, Mup10, Ptprj, 4930563E18Rik, Sall4, Ngp, Fabp1, Prdm14, Alb, Piwil4, Rhox5, Serpina6, Hemgn, BC048679, Vmn2r84, Psg28, Dlx3, Rhox9, Phlda2,
Dppa4, Slc7a12, Ambp, Afp, Gstm3, Sct, AU015836, Aldoart1, Otx1, Cep85, Rhox6, Trim71, D4Ertd617e, Dppa5a, Stfa3, Apoa2, Cylc1, 5031426D15Rik, Apom, Serpina1b, Nanog, Tshb, Pou5f1, Tex19.1, 1500015A07Rik,
Zfp458, Atp2b4, Trpm1, Rec8, Xist, Tesc, Amy1, Plcg2, Kng1, Apoa1, Itih2, Ermap, Hecw1, Galc, Prap1, Gjb3, Tcl1, Nlrp14, Phxr4, Aldob, Slc4a1, Svs4, Ccdc62, Gdf3, Apoc2,
Pcdhb9, Usp18, Neurod4, 1700097N02Rik, Tbrg3, Ddc, Pkhd1, Airn, Emb, Ncam2, Olfm4, Pls1, Gpbp1l1, Svep1, Gabrr1, Slc16a4, Ooep, Ctse, Trap1a, Peg10, L1td1, Mreg, Zfp936, Dync2h1, Macrod1,
Tubb1, Pabir1, Fras1, Aurkc, Klra17, Cpa1, Tnfrsf13c, Gm19784, Lrp4, Cox7a1, Rmnd1, Tmprss2, 3110009F21Rik, Esrrb, Fam216b, Pah, Tex19.2, Kcnj3, H2-T13, Fga, Enkur, Lama2, Gdap10, Kel, Adam34,
Xlr4c, Cdhr1, Gm20199, Cd163, Fam25a, Tsx, Sptbn2, Gbp2, 1700019M22Rik, Adamts19, Rgs17, 5430401F13Rik, 5730480H06Rik, Hoxa11, Ar, Gls2, 2010106E10Rik, 2610035D17Rik, Mageb16, Gypa, Scn7a, Camp, Hnf4a, Zbed6, Nlrp4c,
Sohlh2, Notch1, Btbd7, Zfp40, Dapl1, Ifit1, Sp8, Gm4349, Lypd4, Itga4, Nrip3, Mid1, Nrk, Iigp1c, C920021L13Rik, Nhsl2, Acer2, Slc1a1, Taf15, Gdpd3, Klf1, Ceacam10, Slc27a4, 9330159M07Rik, Ctxn3,
Igsf10, Apoh, Kcnq4, Crygs, Zglp1, Lcn2, Rprm, Gabra5, Ca3, Vmn1r14, Pgm5, Igfbp1, Lgals2, Zic3, Pcdhb4, A930013F10Rik, Atp13a4, Defb7, Mettl8, Tenm4, Tfap2c, Popdc3, Stfa2l1, Slc8a1, Alpl
